Set: Bimatoprost_SW 900
Species: Homo sapiens
Database: Harmonizome dataset Tahoe Therapeutics Tahoe 100M Perturbation Atlas
Description: Bimatoprost perturbation in SW 900 cell line (Tahoe Therapeutics)
Set type: drug perturbation
Association: gene-drug perturbation associations by differential expression of gene following drug perturbation
Measurement: gene expression by RNA-seq

Increased expression (100):
- AKAP12 (A-kinase anchoring protein 12)
- HSP90AA1 (heat shock protein 90 alpha family class A member 1)
- NDRG1 (N-myc downstream regulated 1)
- SAMD4A (sterile alpha motif domain containing 4A)
- HIVEP2 (HIVEP zinc finger 2)
- NPM1 (nucleophosmin 1)
- CRIM1 (cysteine rich transmembrane BMP regulator 1)
- FAM13A (family with sequence similarity 13 member A)
- HSP90B1 (heat shock protein 90 beta family member 1)
- HSP90AB1 (heat shock protein 90 alpha family class B member 1)
- ASPH (aspartate beta-hydroxylase)
- PDE4D (phosphodiesterase 4D)
- ERRFI1 (ERBB receptor feedback inhibitor 1)
- RPS12 (ribosomal protein S12)
- KCNMA1 (potassium calcium-activated channel subfamily M alpha 1)
- MCL1 (MCL1 apoptosis regulator, BCL2 family member)
- PRELID2 (PRELI domain containing 2)
- DOCK5 (dedicator of cytokinesis 5)
- PITPNC1 (phosphatidylinositol transfer protein cytoplasmic 1)
- TRIO (trio Rho guanine nucleotide exchange factor)
- INTS6 (integrator complex subunit 6)
- EFNA5 (ephrin A5)
- EGFR (epidermal growth factor receptor)
- MYOF (myoferlin)
- SOD2 (superoxide dismutase 2)
- AKAP13 (A-kinase anchoring protein 13)
- PSD3 (pleckstrin and Sec7 domain containing 3)
- ENO1 (enolase 1)
- IRS2 (insulin receptor substrate 2)
- GPRC5A (G protein-coupled receptor class C group 5 member A)
- HSPD1 (heat shock protein family D (Hsp60) member 1)
- IMMP2L (inner mitochondrial membrane peptidase subunit 2)
- ANGPTL4 (angiopoietin like 4)
- FAT1 (FAT atypical cadherin 1)
- FLNB (filamin B)
- CD55 (CD55 molecule (Cromer blood group))
- PPP1R15A (protein phosphatase 1 regulatory subunit 15A)
- DNAJC5 (DnaJ heat shock protein family (Hsp40) member C5)
- STC1 (stanniocalcin 1)
- BASP1 (brain abundant membrane attached signal protein 1)
- ESYT2 (extended synaptotagmin 2)
- BZW1 (basic leucine zipper and W2 domains 1)
- EZR (ezrin)
- FAM107B (family with sequence similarity 107 member B)
- TANC2 (tetratricopeptide repeat, ankyrin repeat and coiled-coil containing 2)
- PTPRM (protein tyrosine phosphatase receptor type M)
- GBE1 (1,4-alpha-glucan branching enzyme 1)
- SLC2A3 (solute carrier family 2 member 3)
- MBNL1 (muscleblind like splicing regulator 1)
- NAMPT (nicotinamide phosphoribosyltransferase)
- FMNL2 (formin like 2)
- DUSP6 (dual specificity phosphatase 6)
- NEBL (nebulette)
- MMAB (metabolism of cobalamin associated B)
- CTNNB1 (catenin beta 1)
- ANKRD28 (ankyrin repeat domain 28)
- SVIL (supervillin)
- BIRC3 (baculoviral IAP repeat containing 3)
- PTK2 (protein tyrosine kinase 2)
- SIRT1 (sirtuin 1)
- PDE10A (phosphodiesterase 10A)
- SEMA4A (semaphorin 4A)
- EIF1 (eukaryotic translation initiation factor 1)
- ATP1B1 (ATPase Na+/K+ transporting subunit beta 1)
- LHFPL2 (LHFPL tetraspan subfamily member 2)
- NFATC2 (nuclear factor of activated T cells 2)
- MYL6 (myosin light chain 6)
- RFX2 (regulatory factor X2)
- ZNF638 (zinc finger protein 638)
- FKBP5 (FKBP prolyl isomerase 5)
- PLIN2 (perilipin 2)
- AHNAK (AHNAK nucleoprotein)
- DSPP (dentin sialophosphoprotein)
- APP (amyloid beta precursor protein)
- EEF1A1 (eukaryotic translation elongation factor 1 alpha 1)
- NEDD4L (NEDD4 like E3 ubiquitin protein ligase)
- RPS4X (ribosomal protein S4 X-linked)
- LIMCH1 (LIM and calponin homology domains 1)
- RPL9 (ribosomal protein L9)
- MACF1 (microtubule actin crosslinking factor 1)
- TRA2A (transformer 2 alpha homolog)
- MAML3 (mastermind like transcriptional coactivator 3)
- ASAP2 (ArfGAP with SH3 domain, ankyrin repeat and PH domain 2)
- ARHGAP21 (Rho GTPase activating protein 21)
- LAMB3 (laminin subunit beta 3)
- CEMIP (cell migration inducing hyaluronidase 1)
- RPL36A (ribosomal protein L36a)
- PICALM (phosphatidylinositol binding clathrin assembly protein)
- PDIA4 (protein disulfide isomerase family A member 4)
- DSCAM (DS cell adhesion molecule)
- HSPA1A (heat shock protein family A (Hsp70) member 1A)
- KLF7 (KLF transcription factor 7)
- NFE2L1 (NFE2 like bZIP transcription factor 1)
- TMF1 (TATA element modulatory factor 1)
- SERPINE1 (serpin family E member 1)
- HNRNPH3 (heterogeneous nuclear ribonucleoprotein H3)
- ANXA1 (annexin A1)
- MSN (moesin)
- HSPA8 (heat shock protein family A (Hsp70) member 8)
- HNRNPA1 (heterogeneous nuclear ribonucleoprotein A1)

Decreased expression (100):
GAPDH, CYP1B1, PTGS2, FN1, NRG1, IFI27, FTH1, P4HB, SQSTM1, SYT1, HLA-B, ITGA1, TMSB10, MAP1B, PHLDA1, EXT1, FTL, PKM, CENPF, NRP1, GLIS3, S100A6, TMEM156, ITGA2, VCL,
OSMR, HIF1A, KLHL5, ETV1, ABCA1, TMEM165, MKI67, LY6E, FNBP1, MBD5, EGR1, RBPJ, NTN4, HMGA2, POLR2A, ZFP36L1, KCNQ5, NUCKS1, SMOX, ASH1L, ZC3HAV1, CALU, NCOA7, PTBP3, TXNIP,
LCORL, HMGA1, LOC102724023, SOX4, RTN4, SEC31A, ASPM, SOS1, SMURF2, ZBTB20, FAF2, ACBD3, LRP5, RRBP1, ACTN4, TAS2R14, TM9SF3, KRT81, HLA-A, SYNJ2, SSH1, GNB1, CPEB4, NHS, TFPI,
ATP5F1B, B4GALT5, STAT1, TMEM263, TSC22D1, TXNRD1, MKLN1, TMEM131, RAB31, ZMYND8, RPS21, ARPC2, ETNK1, ZNF644, PLEKHA5, KDM5B, TPI1, NPC1, ARL6IP1, PAFAH1B1, SCD, FAM20C, ATN1, UBE2K, UBXN4
